# FBXL22

Organism: Homo sapiens
Source: CM4AI KOLF21J CRISPRi Gene Perturbation Atlas, Harmonizome

Up-regulated genes (249):
WHR1, ERVV-1, LY96, CCNO, PBX4, DCT, GAS2L2, ATP1A4, ASGR2, PLA2G4E, SAXO5, GJC2, H2AC1, PCDH20, VSIG10L2, PCDHB10, LTB, SLC9A8, TTC29, TP53AIP1, SPMAP1, UHRF2, SEL1L2, C2orf78, PRR18,
EQTN, MIXL1, IL17REL, RMDN2, CACNG3, SLC17A7, KCNK9, IDH2, KCNIP2, LTBP2, CD70, CFAP65, C1orf141, AGPS, MT1M, KIAA1755, G6PC1, DGKA, PRR19, EBI3, LY6G6D, SPHK1, ARHGAP40, ZNF425, IL4I1,
EML1, ELSPBP1, TRIM55, CDKN2B, SLC34A1, FCRLB, RTN4RL1, BOD1, SPP2, MTPAP, SRMS, SPATA45, RICTOR, KIF5A, KCNK16, LRRD1, ACRBP, KCNK12, PYDC5, SLC6A4, NPIPA5, KCNJ15, PACSIN1, SMIM31, SCN8A,
TMEM45B, CD68, CARHSP1, NLRP1, UBE2U, PRRT1B, KCNN2, ATP6V0A4, SLC12A7, XPNPEP2, ATOH1, PHF24, TOLLIP, C9, IFNL4, NPIPB9, IL12RB1, APOBEC3B, GALNT3, PIRT, ARL5C, DERPC, CLRN1, PLXNB3, C8orf89,
ATXN2L, RBP4, DCAF12L1, VSIR, RGS4, ARR3, DDX4, LORICRIN, LBP, CCDC187, FATE1, KIAA0040, ANKRD63, PTGDR, FXYD3, PTK2, APOL6, PTGDR2, OVOL3, IRF7, IP6K3, SLC28A2, TSPAN16, IL6, ATP2B3,
UPB1, RASL10A, GML, TMEM89, FOLR1, GSDMA, PRDM4, DES, SPINK9, NUDT1, SENP6, IGSF23, H3-7, DDX42, CCN3, M1AP, CPSF4L, SLC22A24, GALNT5, GABRA4, OR10AG1, ABCB11, PRPF40B, IL5, USH2A,
C2CD4B, OR4M2, TMPRSS15, SLC51B, RAG2, MRPL30, CSNK2A2IP, APOBEC4, TCAF2, NUS1, OXA1L, TMEM217, AKNAD1, TBX10, DCAF12L2, CEACAM20, IFI30, LRRC38, RAB7B, AOC3, TGM2, MORN5, TSKS, CHRDL2, SOWAHB,
PRICKLE1, KLRF1, CFHR3, SNPH, OR9K2, SLCO2B1, AMDHD1, KAZN, MIOX, TAL2, PDE1C, A1CF, IHO1, GOLGA8T, CHRM4, SMIM45, DROSHA, DHCR7, MSX1, SAA1, NPB, HRG, LGI1, RCN3, RBM24,
HHEX, LTK, SLC47A2, AKR1B1, TEKT1, PADI1, B3GNT8, PLCZ1, IL18R1, OR2L2, NGB, KIF12, DDN, SHE, ASIC4, LENEP, MED4, ZNF671, OPA1, IFIT2, LRRC3, SPATA3, NR0B1, CASS4, SLC17A6,
CCNP, SERPINB7, RAB36, OPRL1, UROC1, MUC16, LIX1L, SPOCK2, OGDHL, HNRNPA1L3, ANGPTL8, DIRAS3, CYP46A1, PNMA8C, GOLGA6L7, PCDH12, TNFSF15, NDP, RAD1, ALX4, LONRF3, FAM181B, COL5A2, NLRP10
